Silenced gene: RNF208
Species: Homo sapiens
Database: CM4AI KOLF21J CRISPRi Gene Perturbation Atlas, Harmonizome

Up-regulated genes (237):
ABCC11, ACKR3, ADAP1, ANGPT4, ANKK1, APOBEC3G, APRT, AQP7, ASB5, ASTL, ATP5PD, ATP6V0C, AXDND1, BARX2, BCL2L14, BIN2, BRI3BP, BSX, C10orf105, C11orf96, C3orf22, CAMK2A, CARD9, CCDC198, CCDC83,
CD1D, CDC42EP4, CDHR1, CDHR5, CEACAM1, CFAP61, CHD4, CHTF8, CLEC12A, CLEC20A, COL6A1, CPSF4L, CSF3R, CX3CL1, CXorf49C, CYP2A13, CYP2C19, CYP2W1, CYP7B1, DAW1, DDR2, DDX53, DEFB134, DLX1, DPYSL3,
DYDC1, EBF3, EDN1, EFCAB7, EFCC1, EGR2, EMILIN1, ENTPD8, EPHA5, F2RL2, F2RL3, FAM153A, FAM181A, FAM240A, FAM90A11, FCHO2, FGD2, FIMP1, FKTN, FN1, FOXS1, FZR1, GABARAP, GABRE, GLRA3,
GOLGA6A, GOLGA8N, GPR146, GPR75, GREM1, GRXCR2, GTF2A1L, GUCY2D, H2BC10, H2BK1, H2BW2, HACD1, HOGA1, HPX, HYCC1, IFIT2, IFITM5, IFNE, IGF2, INIP, INTS2, IP6K3, IRAG1, IRS4, JAML,
JSRP1, KCNE1, KCNIP3, KCNS1, KHSRP, KIAA1217, KIAA1755, LAT2, LGALS4, LONRF3, LOXL4, LRRC43, LRRC56, LRRC61, LRRC71, LRRC73, LSMEM1, LY6H, MBD3L3, MIOS, MMP12, MORN4, MPPED1, MR1, MUC22,
MYH8, MYL5, MYPN, NAA50, NDUFA7, NEU4, NGFR, NKAP, NLRP8, NR1I3, NUAK1, NUPR1, OAZ3, OR2A12, OR2A2, OR52E5, OR52H1, OR56A3, OR56A4, OR6M1, PAGE2B, PARVB, PCDHA6, PCDHA8, PCDHGA2,
PCDHGA7, PCDHGA9, PCP2, PFDN2, PFDN5, PFKFB1, PHACTR3, PKD2L1, PLAAT4, PLET1, PLPP3, POGK, POU5F2, PPARA, PPP3CA, PRDM11, PRDM13, PRR22, PRR23A, PRRX1, PSD2, PTCRA, PTGDR2, PTX3, RADX,
RANBP3L, RASAL3, RAX, RER1, RFPL3, RGS4, RNF128, RNF130, RNF141, RSPO1, SAXO5, SDSL, SEPTIN14, SERINC4, SH2D7, SH3TC2, SHOX2, SIGLEC7, SLC30A3, SLC6A3, SLC7A13, SLCO1C1, SMOC1, SMPD1, SNX12,
SNX15, SPATA46, SPEF1, SPINT4, STAG2, STK24, STK32B, SYNGR4, TACSTD2, TAS1R1, TBC1D3B, TCEA3, TENM2, TFPI, TINAG, TMEM50A, TNFRSF17, TNNI2, TPTE, TRIM7, TRMT11, TWIST1, TYROBP, UBQLNL, UBXN1,
UCN, UGT1A8, UPK3A, UPK3B, UTS2B, VN1R1, VWF, WDR64, WFDC10B, ZC3H8, ZDHHC14, ZWILCH
